LJP009 MCF7 24H-ZM-447439-10
Homo sapiens, Enrichr library LINCS L1000 Chem Pert

Set type: genes differentially expressed after treatment with a drug or compound
Resource: https://clue.io/

Up-regulated or higher (88):
- F13A1 (coagulation factor XIII A chain)
- LCN2 (lipocalin 2)
- MT2A (metallothionein 2A)
- ATP6V0E1 (ATPase H+ transporting V0 subunit e1)
- CDKN1A (cyclin dependent kinase inhibitor 1A)
- FOSL1 (FOS like 1, AP-1 transcription factor subunit)
- SCUBE2 (signal peptide, CUB domain and EGF like domain containing 2)
- LRRFIP1 (LRR binding FLII interacting protein 1)
- KYNU (kynureninase)
- TTC3 (tetratricopeptide repeat domain 3)
- ZMAT3 (zinc finger matrin-type 3)
- NUDT9 (nudix hydrolase 9)
- ADGRG6 (adhesion G protein-coupled receptor G6)
- SOX4 (SRY-box transcription factor 4)
- SLC16A6 (solute carrier family 16 member 6)
- RHOQ (ras homolog family member Q)
- GDF15 (growth differentiation factor 15)
- RND3 (Rho family GTPase 3)
- TBC1D9 (TBC1 domain family member 9)
- SRGN (serglycin)
- GLRX (glutaredoxin)
- CTSA (cathepsin A)
- FADS1 (fatty acid desaturase 1)
- ELF3 (E74 like ETS transcription factor 3)
- SQSTM1 (sequestosome 1)
- N4BP2L2 (NEDD4 binding protein 2 like 2)
- SYNM (synemin)
- MVP (major vault protein)
- CD55 (CD55 molecule (Cromer blood group))
- NFKBIA (NFKB inhibitor alpha)
- ASXL2 (ASXL transcriptional regulator 2)
- SMAD3 (SMAD family member 3)
- IL6ST (interleukin 6 cytokine family signal transducer)
- LDLR (low density lipoprotein receptor)
- SCD (stearoyl-CoA desaturase)
- TM4SF1 (transmembrane 4 L six family member 1)
- KRT23 (keratin 23)
- AMDHD2 (amidohydrolase domain containing 2)
- MMP7 (matrix metallopeptidase 7)
- STOM (stomatin)
- MT1HL1 (metallothionein 1H like 1)
- TACSTD2 (tumor associated calcium signal transducer 2)
- SRPX (sushi repeat containing protein X-linked)
- PLIN2 (perilipin 2)
- MAST4 (microtubule associated serine/threonine kinase family member 4)
- RRAGD (Ras related GTP binding D)
- TNFRSF21 (TNF receptor superfamily member 21)
- DDIT4 (DNA damage inducible transcript 4)
- DUSP4 (dual specificity phosphatase 4)
- NINJ1 (ninjurin 1)
- STC2 (stanniocalcin 2)
- RRAGC (Ras related GTP binding C)
- F5 (coagulation factor V)
- MT1X (metallothionein 1X)
- PDZK1IP1 (PDZK1 interacting protein 1)
- MYO6 (myosin VI)
- WIPI1 (WD repeat domain, phosphoinositide interacting 1)
- SOX9 (SRY-box transcription factor 9)
- MXI1 (MAX interactor 1, dimerization protein)
- NOTCH2NLA (notch 2 N-terminal like A)
- FHL2 (four and a half LIM domains 2)
- GSTM3 (glutathione S-transferase mu 3)
- STC1 (stanniocalcin 1)
- CX3CL1 (C-X3-C motif chemokine ligand 1)
- FOXO3 (forkhead box O3)
- KRT7 (keratin 7)
- SNHG32 (small nucleolar RNA host gene 32)
- AZGP1 (alpha-2-glycoprotein 1, zinc-binding)
- FNDC3B (fibronectin type III domain containing 3B)
- SLC5A6 (solute carrier family 5 member 6)
- TFPI (tissue factor pathway inhibitor)
- SCGB2A2 (secretoglobin family 2A member 2)
- EFNA1 (ephrin A1)
- ICAM1 (intercellular adhesion molecule 1)
- APOD (apolipoprotein D)
- PEG3 (paternally expressed 3)
- TTC39A (tetratricopeptide repeat domain 39A)
- SGK1 (serum/glucocorticoid regulated kinase 1)
- FAS (Fas cell surface death receptor)
- AQP3 (aquaporin 3 (Gill blood group))
- RNASET2 (ribonuclease T2)
- IL32 (interleukin 32)
- CFD (complement factor D)
- GOLGA4 (golgin A4)
- ALDH1A3 (aldehyde dehydrogenase 1 family member A3)
- CXCR4 (C-X-C motif chemokine receptor 4)
- YPEL5 (yippee like 5)
- GBP2 (guanylate binding protein 2)

Down-regulated or lower (47):
- MXRA5 (matrix remodeling associated 5)
- CDC20 (cell division cycle 20)
- SPINK1 (serine peptidase inhibitor Kazal type 1)
- F3 (coagulation factor III, tissue factor)
- AUTS2 (activator of transcription and developmental regulator AUTS2)
- GOLIM4 (golgi integral membrane protein 4)
- LMNB1 (lamin B1)
- KIF1B (kinesin family member 1B)
- FOS (Fos proto-oncogene, AP-1 transcription factor subunit)
- VGLL4 (vestigial like family member 4)
- NR1H2 (nuclear receptor subfamily 1 group H member 2)
- ENPP2 (ectonucleotide pyrophosphatase/phosphodiesterase 2)
- FIS1 (fission, mitochondrial 1)
- TCF4 (transcription factor 4)
- SKP2 (S-phase kinase associated protein 2)
- RFC5 (replication factor C subunit 5)
- JCHAIN (joining chain of multimeric IgA and IgM)
- SNRPB (small nuclear ribonucleoprotein polypeptides B and B1)
- GRWD1 (glutamate rich WD repeat containing 1)
- KIAA0930 (KIAA0930)
- CA2 (carbonic anhydrase 2)
- BIRC5 (baculoviral IAP repeat containing 5)
- FXYD6 (FXYD domain containing ion transport regulator 6)
- TMPO (thymopoietin)
- HNRNPA0 (heterogeneous nuclear ribonucleoprotein A0)
- TAGLN2 (transgelin 2)
- MAPKAPK5 (MAPK activated protein kinase 5)
- FABP5 (fatty acid binding protein 5)
- HLA-DQB1 (major histocompatibility complex, class II, DQ beta 1)
- PEA15 (proliferation and apoptosis adaptor protein 15)
- IMPA1 (inositol monophosphatase 1)
- CDK1 (cyclin dependent kinase 1)
- UBE2S (ubiquitin conjugating enzyme E2 S)
- ADH1B (alcohol dehydrogenase 1B (class I), beta polypeptide)
- SELENOW (selenoprotein W)
- CCT2 (chaperonin containing TCP1 subunit 2)
- LBH (LBH regulator of Wnt signaling pathway)
- TIMP3 (TIMP metallopeptidase inhibitor 3)
- GTF2A2 (general transcription factor IIA subunit 2)
- KCNJ2 (potassium inwardly rectifying channel subfamily J member 2)
- IGHM (immunoglobulin heavy constant mu)
- FGFR3 (fibroblast growth factor receptor 3)
- POLE2 (DNA polymerase epsilon 2, accessory subunit)
- HEBP1 (heme binding protein 1)
- ADD3 (adducin 3)
- PXMP2 (peroxisomal membrane protein 2)
- TMEM47 (transmembrane protein 47)
